Gene list: GSE60217 1 V 9 INOSINE HUMAN
Species: Homo sapiens
Database: Enrichr library RummaGEO DrugPerturbations 2025
Study: GSE60217
Set type: genes differentially expressed after treatment with a drug or compound
Resource: https://rummageo.com/

Up-regulated or higher (1088):
AAMDC AARS1 ABCA6 ABCA8 ABCE1 ABL1 ABL2 ACACA ACBD3 ACLY ACO1 ACOT7 ACSL3 ACSL4 ACTG1 ACTR1A ACVRL1 ADAM23 ADAM9 ADAMTS6 ADAMTS7 ADGRA3 ADGRG6 ADGRL2 ADGRL4
AFAP1L1 AFF4 AGPAT5 AGPS AGRN AHCY AHNAK2 AJUBA AKAP12 AKT3 ALCAM ALDH18A1 ALDH1A2 ALDH7A1 ALPK3 ALX1 AMOTL1 AMOTL2 ANGPT2 ANGPTL2 ANGPTL4 ANKRD1 ANKRD50 ANLN ANXA2
ANXA5 AP1S1 AP3B1 APBB2 APOLD1 APP AREG ARF4 ARFGEF3 ARHGAP11A ARHGAP22 ARHGAP23 ARHGAP24 ARHGAP28 ARHGAP29 ARHGAP9 ARHGEF15 ARHGEF28 ARMC9 ARMCX1 ARMCX2 ARPC1A ARPP19 ARSJ ART4
ASAP2 ASAP3 ASCC3 ASF1B ASPH ASPM ATL3 ATP1B1 ATP6V1D ATP8B1 ATP9A AURKA AURKB AXL B3GLCT B3GNT5 B4GALT2 BACE2 BCAR3 BCHE BCL10 BCL6B BGN BIRC5 BMAL2
BMPR2 BMS1 BMX BNC1 BPNT2 BRCA1 BTBD10 BUB1 BUB1B BZW1 BZW2 C1QTNF5 C8orf48 CABLES1 CACNA2D1 CALCRL CALU CAMSAP2 CAND1 CANX CAPRIN1 CAPZA2 CARD10 CARD6 CASP7
CASTOR2 CAV1 CAV2 CAVIN1 CBX2 CC2D2A CCDC71L CCDC80 CCN2 CCNA2 CCNB1 CCNB2 CCND1 CCNF CCT2 CCT3 CCT4 CCT5 CCT6A CCT7 CD109 CD276 CD59 CD93 CDC20
CDC25C CDC27 CDC42BPA CDC42BPB CDC42EP5 CDC50A CDC6 CDCA5 CDCA7L CDCA8 CDH11 CDH13 CDH5 CDK1 CDK17 CDK4 CENPA CENPE CENPF CENPI CEP170 CEP55 CFAP54 CFI CFL2
CGNL1 CHEK1 CHST1 CIP2A CKAP2 CKAP2L CKAP4 CKAP5 CKS2 CLDN11 CLDN14 CLEC14A CLIC4 CLSPN CLTC CNN3 CNOT12 CNRIP1 CNTNAP3 CNTNAP3C COL4A1 COL4A2 COL4A5 COL4A6 COL5A1
COL5A2 COL8A1 COLEC12 COPA COPB1 COPB2 COPG1 COPS4 CORIN CPSF2 CPXM2 CRIM1 CRK CRYBG3 CSE1L CSNK1A1 CSNK2A2 CSRP1 CTHRC1 CTNNA1 CTNNAL1 CTNNB1 CTNND1 CTSL CTTNBP2NL
CUL4B CYFIP1 DAAM1 DBN1 DCAF12L1 DCBLD1 DCBLD2 DCUN1D3 DDAH1 DDAH2 DDB1 DDR2 DDX1 DEPDC1 DESI2 DHDDS DHX29 DHX34 DHX9 DIAPH3 DIPK1B DIPK2B DIXDC1 DKK1 DKK3
DLC1 DLGAP5 DNAJB4 DNAJC3 DNMBP DOCK1 DOCK4 DOCK6 DOCK7 DOK4 DOK5 DPY19L1 DPYSL3 DST DSTN DTYMK DUSP14 DYNC1H1 DYNC1I2 DYNC2I2 DYRK3 EBNA1BP2 ECE1 ECSCR ECT2
EDIL3 EDN1 EEA1 EFEMP1 EFEMP2 EFNA1 EFNB2 EFNB3 EGFL7 EGFR EHD2 EHD4 EI24 EIF1AX EIF2S1 EIF2S2 EIF4E EIF4G1 EMC1 EMCN EML1 EMP1 ENAH ENG ENO1
EPAS1 EPB41L2 EPB41L3 EPB41L5 EPHB2 EPHB4 EPN2 EPRS1 ERCC6L ERG ERRFI1 ESM1 ESPL1 ETF1 ETV4 ETV5 EXOC3L1 EXOC5 EXOC6 EXOC6B EXT1 EXT2 EXTL2 F11R F2R
FABP5 FAM114A1 FAM124B FAM171A1 FAM171B FAM174B FAR2 FARP1 FAT1 FBLIM1 FBN1 FBN2 FBXL7 FDPS FDXR FEN1 FER FERMT2 FEZ2 FGD5 FGF13 FGF16 FHL2 FILIP1 FKBP10
FKBP14 FKBP1A FKBP9 FLNA FLNB FLNC FLRT2 FLT1 FMNL2 FN1 FNBP1L FNDC3B FNDC4 FOCAD FOXC2 FOXL1 FOXM1 FRMD4A FRMD6 FSCN1 FSTL1 FUT8 FZD4 G3BP2 GABPB1
GALNT1 GAPDH GARS1 GAS2L3 GBE1 GBX2 GDF15 GEMIN5 GFPT1 GGH GINS1 GINS3 GINS4 GIPC2 GJA1 GJD3 GLCE GNA11 GNA12 GNAI1 GNB4 GNG12 GNPNAT1 GOLIM4 GOLM1
GOT2 GPC1 GPR161 GPR37 GPRC5A GPRIN1 GPT2 GRB10 GSDME GSN GTF2IRD1 GTF3C4 H1-1 H1-3 H1-5 H2AC11 H2AC12 H2AC20 H2AC4 H2AZ1 H2BC14 H2BC18 H2BC4 H3C7 H4C15
HACD3 HBS1L HDAC2 HDGFL3 HDLBP HECTD1 HECW2 HES2 HHIP HJURP HMGA1 HMGA2 HMGB3 HMMR HOXA10 HOXA11 HOXA5 HOXD1 HOXD3 HOXD8 HRNR HSP90AB1 HSP90B1 HSPA13 HSPA4
HSPA4L HSPB8 HSPD1 HSPG2 HSPH1 HTRA1 HYAL2 HYOU1 IARS1 ICAM2 IDE IFI27 IGF2BP1 IGF2BP2 IGF2BP3 IGFBP2 IGFBP4 IKBIP IL33R IL6ST ILF2 INHBA INSYN2B IPO11 IPO5
IPO7 IQCJ-SCHIP1 IQGAP3 IRF6 ITGA2 ITGA3 ITGA5 ITGAV ITGB1 ITGB8 ITPR2 ITPRID2 ITSN1 JAG1 JAG2 JAM3 JPT1 JPT2 KANK1 KANK2 KATNAL1 KCNAB1 KCTD3 KDELR3 KDM1A
KDM5B KHDRBS3 KIAA1191 KIAA1549 KIAA1549L KIF11 KIF14 KIF15 KIF18A KIF1B KIF1C KIF20A KIF20B KIF23 KIF26A KIF2C KIF3B KIF5B KIFC1 KIRREL1 KIT KLHL13 KLHL23 KNL1 KPNA2
KPNA3 KPNA6 KRT18 KRT19 KRT7 KSR2 LAMA4 LAMB1 LAMC1 LAMP2 LAPTM4B LATS2 LDHA LGALS1 LGMN LHFPL2 LHFPL6 LIMA1 LIPG LMAN1 LMCD1 LMNB2 LNX1 LOC102724023 LOC102724560
LOX LOXL2 LPCAT2 LRIG3 LRP12 LRP6 LRRC17 LRRC49 LRRC59 LRRC8A LTBP3 LUZP1 LXN LYPD1 LYPD6 LYPLA1 MACF1 MAD2L1 MAFF MAGED1 MAGED2 MAGI3 MALL MAOA MAP1B
MAP4 MAP4K4 MAPK12 MAPK6 MARCHF3 MARCKS MAST4 MBNL2 MCAM MCC MCFD2 MCM10 MCM4 MCM7 MCTP1 MDFI MDK MDM2 MECOM MEDAG MELK METAP2 MEX3B MEX3D MFAP2
MGP MIB1 MICAL2 MIPOL1 MKI67 MLIP MMP10 MMP14 MMP16 MMP2 MMRN1 MMRN2 MNAT1 MOCS1 MORF4L2 MPG MPP4 MPZL1 MRPL15 MRPL51 MT2A MTHFD1 MTHFD1L MTMR2 MYBL2
MYCT1 MYG1 MYH10 MYL6 MYL6B MYO10 MYO1B MYO1D MYO1E MYO5A MYO6 MYOF NAA15 NANOS3 NAV1 NAV2 NAV3 NBAS NBEA NCAPG NCAPH NCEH1 NCS1 NDC80 NDRG4
NDST1 NDUFS1 NDUFS5 NECTIN2 NECTIN3 NEDD9 NEGR1 NEK2 NEK6 NF2 NFIB NHSL1 NID2 NMD3 NME1 NNMT NOVA2 NOX4 NQO1 NR2F1 NR2F2 NR5A2 NRARP NRAS NREP
NRIP1 NRIP3 NRP1 NRP2 NT5DC2 NUCKS1 NUDCD1 NUDT4 NUP155 NUSAP1 NXN OAT OLA1 OSBPL6 OSTC P4HA1 P4HA2 P4HA3 PABPC4L PACSIN3 PAFAH1B2 PAICS PALM2AKAP2 PALMD PALS1
PAPSS1 PAPSS2 PARVA PAWR PBK PCDH12 PCDHAC2 PDCD1LG2 PDCL PDE10A PDE1C PDE3A PDE4B PDE7B PDGFA PDGFB PDIA4 PDIA6 PDLIM3 PDLIM4 PDLIM5 PECAM1 PEG10 PERP PFKM
PFKP PGAP1 PGF PGM2L1 PGM3 PHACTR2 PHETA2 PHLDA1 PHLDB1 PHYHIP PIR PKIA PKIG PKM PKP4 PLA2G4A PLA2R1 PLAA PLAT PLEKHA8 PLEKHG1 PLEKHG5 PLK2 PLK4 PLOD2
PLPP3 PLS3 PLSCR4 PLXNA2 PLXNB1 PMEPA1 PNMA2 PODXL POGLUT2 POGLUT3 POLR1F POPDC1 POPDC3 PPFIBP1 PPIC PPIL1 PPP1R16B PPP1R3B PPP2CB PPP3CA PRC1 PRDX1 PRDX4 PREX2 PRICKLE1
PRKAR1A PRKAR2A PRKCSH PROCR PRR11 PRRC1 PRSS23 PRXL2A PSMA7 PSMB5 PSMC3 PSMD1 PSMD14 PSMD2 PTCHD4 PTGFRN PTGR1 PTK2 PTMS PTPN11 PTPN14 PTPN21 PTPRB PTPRF PTPRG
PTPRK PTTG1 PTX3 PUS7 PVR PWP1 PXDC1 PXMP2 PYCR1 PYDC1 QSER1 RAB1A RAB23 RAB33B RAB3B RACGAP1 RAI1 RAI14 RALA RAN RANBP1 RANBP2 RAPGEF3 RAPH1 RARB
RASAL2 RASIP1 RASSF8 RB1CC1 RBFOX2 RBMS2 RBMS3 RCN1 RDX REEP3 RELL1 REST REXO2 RFLNA RGS5 RHBDF1 RHOB RHOJ RLIM RNASE1 RND3 RNF152 RO60 ROBO1 ROBO4
ROCK2 RPS27L RPS6KA2 RRBP1 RRM1 RRM2B RSPO3 RTL1 SACK1D SACS SAE1 SAMD5 SASH1 SCARB2 SCD SDC1 SEC13 SEC14L1 SEC23A SEC24A SEC24D SEC31A SEL1L SEMA3F SEMA6B
SEPTIN10 SEPTIN11 SEPTIN2 SEPTIN8 SERBP1 SERPINE1 SERPINH1 SERTAD4 SETD7 SFRP1 SGCB SGO2 SH3BP4 SH3D19 SH3PXD2B SHANK3 SHC1 SHCBP1 SHE SHISA4 SHROOM4 SIPA1L2 SKA1 SKIL SLC12A2
SLC16A1 SLC29A1 SLC2A10 SLC35F2 SLC35G2 SLC38A2 SLC39A14 SLC44A1 SLC4A7 SLC7A1 SLC7A11 SLTM SMAD1 SMARCA1 SMARCA5 SMARCC1 SMTN SMURF2 SNCAIP SNRK SNX7 SOX17 SOX4 SOX7 SPAG5
SPATS2L SPC24 SPECC1L SPINK5 SPIRE1 SPNS2 SPOCK1 SPRY2 SPRY4 SPSB1 SPTBN2 SRFBP1 SRI SRP54 SRPK1 SRPX SRPX2 SRRM3 SSR3 ST6GALNAC3 ST8SIA2 STARD13 STAU1 STC2 STEAP1
STIL STIP1 STMN1 STOML2 STT3A SULT1C4 SUPT16H SUSD5 SWAP70 SYNJ2 TACC1 TACC2 TACR1 TANC1 TARS1 TAX1BP3 TBC1D16 TBC1D9 TBX18 TCF15 TCF7L2 TCIM TCP1 TEAD1 TEAD2
TEAD4 TEK TENM3 TFF3 TFPI TFRC TGM2 THBS1 THSD1 THSD4 THSD7A TIE1 TINAGL1 TJP1 TJP2 TK1 TM4SF18 TMED2 TMED7 TMEM132A TMEM237 TMEM263 TMEM47 TMEM54 TMEM98
TNFAIP1 TNFRSF10D TNFRSF12A TNFSF15 TNPO1 TOP2A TOR1AIP2 TP53I3 TPI1 TPST1 TPX2 TRAF7 TRAM1L1 TRAM2 TRIM16 TRIM37 TRIO TRIP12 TRIP13 TRIP6 TSKU TSPAN5 TSPAN6 TSPYL5 TTK
TTLL10 TUBA1A TUBA1B TUBA1C TUBB TUBB3 TUBB4B TUBB6 TWF1 TWSG1 TXNDC5 TXNRD1 TYMS UACA UAP1 UBE2C UBE2S UBTD1 UCK2 UGDH UGGT1 UHRF1 UNC13B UROD USP13
USP22 USP48 USP9X UTP20 VANGL1 VAT1 VCP VDAC1 VIM WASL WDFY3 WDHD1 WDR1 WFS1 WNK3 WSCD1 WWC2 WWTR1 XRCC5 YAP1 YES1 YIPF5 YME1L1 YWHAE YWHAG
ZBTB38 ZFPM2 ZFTA ZFYVE9 ZMAT3 ZMYM4 ZNF521 ZNF608 ZNF618 ZNF627 ZW10 ZWILCH ZYG11B

Down-regulated or lower (822):
PHC3, SAMD3, TMEM94, TTC24, PHF12, BIN2, DDHD1, MAN2A2, CD1C, IFI30, OAS2, GIPR, MYO15B, USF2, GHDC, EML2, SIDT1, PPP6R1, SLC22A15, CORO1A, NRROS, C9orf72, CSTA, POM121, CYTH4,
RIPOR2, UTS2, RAD9A, CD47, ARRB2, ZNF276, BCL3, FGD2, PNPLA2, ARHGAP30, AMT, RPS6KA1, SAMHD1, RNF125, SFMBT2, LPXN, ZNF831, LAPTM5, AUP1, PHF21A, PRR14, NCKAP1L, DDX51, ZC3H6, MYO18A,
ENO3, GGA3, ARRDC2, BRD4, APOBR, DPEP3, TNK2, IRF1, IDUA, DHX58, SLC12A9, RNF166, MYO1G, CD1E, DCAF8, HLA-E, RCSD1, HSPBAP1, FCHO1, OR52N4, ATF6B, MYO9B, CNTRL, ORMDL1, KDM5D,
RAB37, SLC46A3, CXCL16, DPP7, IKBKB, MSL2, RGS14, MS4A7, RHBDF2, MADD, EP400, MAF, FAM229A, NOTCH2NLC, TNFAIP8, SPSB3, SLC25A45, CR1, ZNF865, RASAL3, CYBC1, INTS6L, FMO5, IQGAP2, NLRC3,
IKZF3, CD44, ANKRD23, PPM1K, RCOR3, MTHFR, SLFN12L, RPL36A-HNRNPH2, JAK3, STIM2, OSBPL7, PABPC1L, ABHD3, C1orf162, ATG10, SHFL, PSMB10, CD22, SH3BP1, SEPTIN6, RGS2, KDM6B, ARID5A, CXXC1, MYOM1,
CADPS, ABCA2, FHIP1B, ZBTB7B, ZNF558, LENG8, CHERP, DNM2, NBEAL2, CAMK1D, RHOH, IKZF5, PTGER2, PHKA2, ACSS1, IL18RAP, RBM25, ARAP1, MYO1F, ERN1, CACNB1, TIRAP, TMC6, NFKBID, APOL3,
ITGA4, P2RY13, ZNF862, N4BP2L1, SAP25, OCEL1, TRIM56, SETDB2, HVCN1, NIBAN3, CNPPD1, STARD3, AKNA, RNF167, LILRA6, ATP10A, NR4A1, FTH1, PRKCD, SLC27A3, LTB4R, CDK5RAP3, PCMTD2, SP2, PTPN23,
HPS1, PHF1, IL18BP, SDR39U1, DNAH1, ACAA1, POU2F2, POGZ, IRAK4, RASSF1, POLG2, PPTC7, PHF11, FAM117A, STK38, REC8, CASP1, ZFP36L1, CELF2, PSTPIP1, PTPRC, CLASRP, LMTK1, RASGRP1, ICAM3,
FAM110A, CELF6, SCIMP, N4BP2L2, TRIM22, HLA-DQA1, ZAP70, PLXDC2, IQSEC1, TSPAN32, ABTB1, CDC42SE1, PI4KA, RNASE6, NPRL2, SIRPB1, ARL11, RBM33, APBB1IP, CLEC1B, ZRSR2, XAF1, COLQ, MYD88, LIMD2,
IGSF6, TNFSF13B, TNFRSF14, PKN1, TBC1D10A, ADAMTS10, ARID3B, MYLIP, UBASH3A, CCR1, SNX20, ANKRD44, SLC9A8, HLA-C, UNC93B1, JMJD7-PLA2G4B, DGKZ, VNN2, PTK2B, KLRK1, ACAP1, NKTR, MBD6, POU6F1, PRKCB,
DENND2D, RAB11FIP4, SLC15A2, STAT6, GOLGA8B, GSTK1, ZNF700, ZFP36, MAPK8IP3, ZNF83, KRI1, FBXW4, DMTF1, ZBTB37, SBK1, PHF8, IRF9, ZNF655, IL27RA, UBALD2, TYSND1, CD48, ECH1, CALCOCO1, ERO1B,
WNT7A, TTLL3, R3HDM2, CBX7, MIF4GD, ZMAT1, CARD11, TYROBP, HLA-DOA, AMPD3, FCHSD1, PARP15, ADA2, ZNF224, PNKP, IFFO1, RNF175, ACD, RNF126, CLSTN1, RORA, ZNF385A, SYTL3, ZNF44, RIPK3,
GABPB2, WAS, VIPR1, ATP1A3, SP140, PRDM2, ENGASE, P2RY14, MS4A6A, PLEKHA2, IL16, GPR174, IGFLR1, TSPYL2, ADAM8, BTN3A3, IL2RG, TPCN1, CLK3, CYP2D7, MLLT6, HLA-A, COQ8A, WDR45, DEF6,
COA5, HDAC10, IL12RB1, RPL28, SSH3, ZFAND2B, CRIP3, ITGB7, CLCN6, SRRM2, PPM1M, GNPTG, TELO2, RNF213, FYB1, TLR5, AGER, SLAMF1, TESK1, CSNK1D, RAB27A, NPL, NUP210, UCP2, CNNM3,
TTC31, GALNT12, SLC35H1, TAF15, TPH1, EML3, SZT2, TTC22, TLR1, ZNF212, RASGRP2, NHERF1, ZNF169, GSE1, GIGYF1, CD52, INPP4A, SYVN1, PPDPF, AKAP17A, LY9, CLEC7A, SATB1, CRTC1, PABIR3,
GCNA, TREML2, ZNF688, ATG16L2, ATP13A1, PTPRU, AGAP6, KIAA0513, PTPN18, HSPA6, CCR6, MAFB, PARP10, CREBRF, PNOC, RASA4, CDC42BPG, TIPE2, GPS2, TEP1, HNRNPH3, TRERF1, ZMIZ2, NFKB2, NLRP4,
TIAM1, USP36, ZBP1, DOK3, DGKD, ITGAL, APOL6, EME2, LCP2, TYK2, ADAMTSL4, YPEL3, GRK3, FOLR2, ANKRD13D, GNG7, GPSM3, LETMD1, IL11RA, RALGPS1, CIC, ARSA, PDE4A, TRABD, OFD1,
ATP2A3, CCDC146, IRF5, GPR68, HS3ST3B1, LOXL3, AP1G2, OVGP1, IL21R, ERCC5, LUC7L3, FXYD5, SASH3, BTG2, ADGRE2, KIZ, PTPN22, ARL4C, TLR6, RASSF3, GPR132, NHLRC3, INPP5D, CCR2, MRNIP,
BTN2A1, CYBA, CD79B, HYPK, RUNX1, ZMYM6, NPIPB2, UNC13D, CSK, SLCO3A1, FBXO44, SLC25A42, FCMR, SLC44A2, NFATC2IP, FERMT3, SPNS1, SLC7A8, LRCH4, CAMTA2, SIGIRR, SFI1, CDK11A, PBX2, RNASET2,
ALDH3B1, PPIL2, ANKZF1, CASP10, TRAT1, KCTD13, CTSH, CD37, GDPD3, RAB43, CCDC88C, DENND6B, BRD2, TTC39C, LY6G5B, ADCY7, SP140L, CYTIP, ABHD17A, PIK3R5, IPCEF1, ZNF783, RINL, ZNF316, EZH1,
PCIF1, WHAMM, TRIB2, FMNL1, DIAPH1, NPIPA2, NXF1, ARHGEF6, SLC37A2, SYTL1, WDR37, PRPF38B, TAF4, HENMT1, STAT2, TCIRG1, RNPC3, LTA, AKT2, RNF31, LONP1, SORL1, AGAP2, STK17B, STAC3,
KAT2A, SKAP1, PNN, PABPN1, CDKN2D, ISG20, FLT3, TRAF3IP3, P2RX7, DOCK11, SEMA4A, C2CD2L, PARVG, HACD4, STAT4, UNC119, EMP3, CCDC57, LRRC61, MAST3, ARHGAP4, CEACAM4, CYB561D1, LTB4R2, BTAF1,
RUBCN, WIPF1, PLCG2, CXorf38, MX2, PTPN6, ERMN, CYTH1, ARRDC5, ARMH1, CIITA, TAPBPL, SGSH, TAFAZZIN, MZF1, ZNF33A, GRIPAP1, STK10, GNA15, ACSL5, EHBP1L1, GABBR1, C16orf54, WDFY2, KMT2B,
SNX10, DMAP1, TSEN54, FOLR3, TP53I13, TMEM268, GGT7, ULK3, PLAAT4, KIF21B, CRTC2, TNFRSF13C, VAMP1, LGALS8, NSUN5, HNRNPD, DPEP2, TRIM52, LRRK2, RAC2, ZNF706, PAG1, MAP2K3, PSMB8, SIRT7,
GLCCI1, USP25, LRRC37B, ARHGAP45, CEBPD, KDM2A, RNF227, TMEM131L, PEDS1, PPFIBP2, LAG3, PLCB2, HEMK1, TTC16, SPG7, UPF3A, SIGLEC9, CTC1, SETD1B, MDM4, RNF44, CBFA2T2, GSDMD, GCA, MPPE1,
SEPTIN1, PITPNM2, SELL, TEPSIN, FBRS, NOXA1, IFNAR2, SF1, PPAN-P2RY11, MBOAT1, EMB, ORM2, GPR35, TAF10, HLA-F, MOB3A, PNISR, GLI4, MAP3K14, SLC7A6OS, DDX3Y, LFNG, IKZF1, UBA7, FAM111A,
ZC3H11A, ZFYVE28, IL10RA, DNHD1, DENND4B, SLC25A28, PLA2G4B, CAPN3, CLCN7, NAGK, OCM, PNKD, RBBP6, SF3A2, PMP22, CROCC, RENBP, STK4, CIDEB, ARRDC1, KMT2D, ST3GAL5, IRAG2, GSDMB, CD7,
ANKMY1, PARP8, PABIR2, DDX39B, FNBP1, VAV1, DENND1C, KLF2, DOK2, ARHGAP25, MEI1, DVL3, SGF29, CUL9, PIP4K2C, AMY2B, TMIGD2, RNPEPL1, CENPT, SMAP2, CCND2, GRK2, KCNE3, SPATA13, MNDA,
BMP8B, ZBTB7A, MICAL1, S100A4, BATF, STAMBPL1, SCAF4, C1D, NLRP1, VAMP2, GAB3, PDE6B, SEC31B, STXBP2, ADGRE5, VAMP4, TMEM259, CCDC88B, LLGL2, ASAH1, PSME2, PARP6, HEXD, PYGM, NEURL1,
ATXN2L, STAT5A, MXRA8, HSD17B4, RNASEH2B, STRADA, RAB4B, PHYKPL, ATF7IP2, CENATAC, TRPV2, C2orf68, TMEM71, ZNF641, SIDT2, VAMP8, RARA, CMTM2, TARBP1, MAPK13, ZC3H12A, STIM1, ZNF506, TMEM175, PCED1A,
ARHGEF1, MNT, PTPRCAP, DNAJC4, NDUFA2, GFI1, RSRP1, PSMB9, HNRNPA3, ARHGAP27, SETD1A, PPP1R9B, IL17RA, TAF1C, MAP2K7, SAXO4, MKNK1, RNASEL, STX16, CYFIP2, PATL2, KAT2B, CATSPER2, DLEC1, NCR3,
FCRLB, PIK3IP1, CHKB, TRIM14, MALT1, TNFSF12, TBC1D10C, CDC25B, MLKL, GMIP, SUGP2, PRKCQ, SIPA1, OGT, MARCHF9, UVSSA, MEFV, OGFR, JUND, RABL2B, EVL, APBB3, FBRSL1, PCSK7, SIK3,
PTPN7, FUS, PCDHA6, IL24, KCNN4, RIN3, WDR81, ZNF335, IRF3, ARHGAP33, DOCK2, DOCK5, GMFG, SEMA4D, ZNF397, GPRASP1, DNASE1, SEC14L3, PTGIR, UBE2G2, EIF3CL, PGAP3
